Transcriptomics Wdr26 Knockout Mel GSE133287 1
Mus musculus, Enrichr library RNAseq Automatic GEO Signatures Mouse

Study: GSE133287
Set type: genes differentially expressed between conditions of a GEO RNA-seq study

Up-regulated or higher (250):
Aif1, Colec11, Rassf5, Exoc3l4, Herpud2, Src, Crtap, Anxa11, Spata2l, Fermt3, Card9, Efnb1, Snta1, Ctsz, Ext2, Acadm, Slc22a3, Serpinb9b, Lpcat4, Mapk8ip1, Pdgfrb, Pear1, Acad8, Dnaaf5, Ltb4r2,
Ass1, Cmtm3, H2-Oa, Map3k3, Tm4sf5, Pld4, Lrp5, Mrpl32, Dlg4, Sema6b, Eda, Phldb1, Tmem176b, Abhd16a, Prrt4, Frmd5, Arhgap17, Mrip-ps, Ivd, Atp1b2, Scml4, Hap1, Rab40b, Rab37, Arhgap30,
Rab38, Serpinb6b, Ppif, Lfng, Pls3, Myh10, Ptgir, Cuedc1, Dkkl1, Slc41a3, Tspan8, Adamts3, Palld, Gli1, Hyls1, Gpt2, Jup, Igsf8, Ptgs1, Sv2a, Tmem161a, Slc25a45, Cmtm8, Aars2, Gm6741,
Treml1, Vash1, Ccdc92, Efna4, Fes, Arhgef10l, Ago1, Oas1a, Kifc3, Rab15, Fam163a, Slc2a6, Slc66a2, Sema4a, Tcp11, Slco4a1, Cd276, Slc18a2, Olfm2, Itpr3, Pate2, Slc52a3, Eva1b, Prdx3, Gm6136,
Icam1, Sp110, Apc2, Septin6, Ltb4r1, Agtrap, Ankrd13d, Mst1r, Xaf1, Psma2, Pakap, Mgat5, Rasa3, St3gal4, Pnpo, M1ap, Cadm1, Ttyh2, Cyth4, Ptger3, Tigd5, Vps26b, Lrrc8e, S100a6, Nupr1,
Ccdc92b, Aspg, Ceacam1, Lpo, Frrs1, Arhgef6, Aldh9a1, Niban1, Arhgap29, Rogdi, Cfap251, Ece1, Cul9, Kif3c, Mcam, Rhof, Pcdhga8, Gm4294, Prdm2, Adra2a, Tmem40, Sp100, Cd59a, Syngap1, Pdgfb,
Map4k1, Lgals3bp, Casp12, Mical1, Pld3, Tnni3, Galnt10, Hsd17b11, Bcr, Cmpk1, Wdfy4, Unc93b1, Lgals1, Fli1, Psmb8, Nckap5l, Pld6, Rtn4rl1, Prxl2a, Cfap119, Ppm1e, Mta1, Smpd2, C1qtnf6, Coxfa4l2,
Ccdc120, Arhgef2, Diaph1, Ankrd27, P2rx1, Bcam, Anpep, Pdlim4, Agpat4, Dzip1, Ptprcap, Nhsl3, Rps6ka1, Plcg2, Fbxo2, Ctnnal1, Tm6sf2, Tmc4, Plin2, Adhfe1, AW209491, Mdga1, Def6, Tcn2, Gtf2a2,
Trib2, Nherf2, Irag2, Dync2i1, Grk5, Lamc1, Septin1, Trim46, Aff3, Ano6, Nfrkb, Cfap43, Ntn1, Tnfrsf1a, Gem, Tm6sf1, Cers5, Arrb2, Coro2a, Cpne2, Il2rg, Tmem151b, Dpy19l1, Tirap, Alkbh8,
Gm42791, Dock8, Adam15, Slco3a1, Gp5, Alox5ap, Cpne1, Sec14l2, Ggh, Hadh, Aplp2, Itsn1, Nav1, Itgb7, Tmem176a, Selplg, Sesn2, Naip2, Abat, Zfp358, Itpr1, Rigi, Cideb, Draxin, Pdlim2

Down-regulated or lower (250):
Ccdc24, Srebf1, Pde6h, Slc22a17, Purb, Ankrd37, Shank1, Rnf43, Nek2, Ell2, Foxo3, Maoa, Bmi1, Ddx42, H2bc8, Alad, Aoc2, Adamts17, Cntn2, P4ha1, Hemgn, AW549877, Mapk6, Slc2a1, P3h4,
Dcbld2, Insig1, Ier3, Homer1, Slc51a, Bhlhe40, 4933428G20Rik, Hycc1, Ivns1abp, Gm45140, Lss, Gm45234, Nanp, Kpna2, Sp4, Grap2, Traf3, Hba-x, Ypel4, Bglap3, Naga, Gnai3, Ermap, Ccnb2-ps, Zfp653,
Sptbn5, Gpcpd1, Higd1a, Zfp882, Eif1ad3, Tmprss9, Batf, Patj, Cwc15, Cenpf, Gnat2, Kcnq4, Slc4a1, Skil, Tbl1xr1, Zfp26, Slc18b1, Yipf6, Yipf2, Pspc1, H2bc23, Abcb1b, Nampt, Lamc3, Arsg,
Kmt5c, Tfrc, Or4c10b, Mrc2, Znfx1, Pola1, Vangl1, Aldh1a1, G2e3, Perp, Tm4sf4, Trim10, Galnt15, Fdx2, Fhip1a, Dnah1, Prr5, Cox6b2, Gbe1, Gpx3, Kri1, Azin1, Cdk14, Ptprn, Nlrc3,
Ythdc2, Nlgn3, Zbtb37, Tubgcp5, Ranbp2, Ccnl2, Pmvk, Pbrm1, Tent5c, Luc7l2, Ero1a, Bcl2l11, Bbs1, Aoc3, Lax1, P4ha2, Ybx2, Snap91, Sdc2, Or2q2-ps1, Apol7c, Slc16a10, Jmjd6, Art4, Gm28036,
Eno2, Pagr1a, Tgfb1i1, B4galt2, Mindy2, Paqr3, Klhl9, Med7, Spaca7b, Retreg1, Gm37240, Nkx2-1, Dnah8, Gm14869, Msmo1, Muc13, Klhl7, Ubl5, Pcyt1a, Kcnd1, Ahnak, Zdhhc19, Cacna1h, Elavl3, Tbc1d21,
Cd300a, Chordc1, Zglp1, Ktn1, Aif1l, Tmem131, H2az1, Asb1, Kif24, Prmt2ip, Slc6a9, Gm7993, Smox, Slfn8, H2-T27, Marcks, Lgals7, Hif3a, Hjv, Amd1, Hbb-y, Add2, Pgk1-rs7, Mocs3, Sgsh,
Rhoc, Eipr1, Ltbp2, Resf1, Spp1, Adrb2, Rragd, Ddi2, Amh, Scn5a, Smdt1, Rad23a, Ppfia2, Vegfa, Slc67a2, Plagl2, Scd1, Marchf3, Tspan18, Vwf, 6030468B19Rik, Ak4, Rhox4b, Pgam1-ps2, Scd2,
Junb, Fgd2, Acp5, Aire, Wdr26, Morc4, Gypc, Gmpr, Cyp2s1, Cd82, Slc25a39, Fam162a, Marchf8, Rbm12, Tmem86b, Ccna2, Tusc2, Dnajb4, Timm29, Ldlr, Atp2b4, Tlcd1, H2ac12, Nppa, Hbq1a,
Bbip1, Prkar2b, Asic4, Mtss1, Emb, Adam19, Chst10, Herc6, Eif1ad7, Ankrd65, Matcap1, Loxl3, Mcpt1, Gpx1, Taf7, Cpox, Egln1, Zfp317, Rc3h1, Hk2, Gm15725, Slc16a6, Hipk3, Mrm1, Bmp2k
